Clonidine (hydrochloride)_Hs 766T
Homo sapiens, Harmonizome dataset Tahoe Therapeutics Tahoe 100M Perturbation Atlas

Clonidine (hydrochloride) perturbation in Hs 766T cell line (Tahoe Therapeutics)

Set type: drug perturbation
Association: gene-drug perturbation associations by differential expression of gene following drug perturbation
Measurement: gene expression by RNA-seq

Increased expression (100):
- MYH9 (myosin heavy chain 9)
- LMO7 (LIM domain 7)
- PALM2AKAP2 (PALM2 and AKAP2 fusion)
- MSN (moesin)
- PLEC (plectin)
- PDLIM5 (PDZ and LIM domain 5)
- LAMC2 (laminin subunit gamma 2)
- NFATC2 (nuclear factor of activated T cells 2)
- LRRFIP1 (LRR binding FLII interacting protein 1)
- MYOF (myoferlin)
- PPP1R15A (protein phosphatase 1 regulatory subunit 15A)
- EXT1 (exostosin glycosyltransferase 1)
- HSP90AB1 (heat shock protein 90 alpha family class B member 1)
- ASPH (aspartate beta-hydroxylase)
- PRSS23 (serine protease 23)
- RIGI (RNA sensor RIG-I)
- HIVEP2 (HIVEP zinc finger 2)
- HNRNPA2B1 (heterogeneous nuclear ribonucleoprotein A2/B1)
- MACF1 (microtubule actin crosslinking factor 1)
- VCL (vinculin)
- SMAD3 (SMAD family member 3)
- GBE1 (1,4-alpha-glucan branching enzyme 1)
- HSP90AA1 (heat shock protein 90 alpha family class A member 1)
- PICALM (phosphatidylinositol binding clathrin assembly protein)
- IFIT2 (interferon induced protein with tetratricopeptide repeats 2)
- SRRM2 (serine/arginine repetitive matrix 2)
- GOLGB1 (golgin B1)
- INTS6 (integrator complex subunit 6)
- HSPA8 (heat shock protein family A (Hsp70) member 8)
- MAP4K4 (mitogen-activated protein kinase kinase kinase kinase 4)
- LUZP1 (leucine zipper protein 1)
- ERRFI1 (ERBB receptor feedback inhibitor 1)
- DIAPH1 (diaphanous related formin 1)
- RASAL2 (RAS protein activator like 2)
- ANXA1 (annexin A1)
- DSPP (dentin sialophosphoprotein)
- TBC1D8 (TBC1 domain family member 8)
- ATP2B4 (ATPase plasma membrane Ca2+ transporting 4)
- ASAP2 (ArfGAP with SH3 domain, ankyrin repeat and PH domain 2)
- RPS2 (ribosomal protein S2)
- ACTN1 (actinin alpha 1)
- SOD2 (superoxide dismutase 2)
- AMOTL1 (angiomotin like 1)
- RALY (RALY heterogeneous nuclear ribonucleoprotein)
- TMSB4X (thymosin beta 4 X-linked)
- YWHAZ (tyrosine 3-monooxygenase/tryptophan 5-monooxygenase activation protein zeta)
- MTSS1 (MTSS I-BAR domain containing 1)
- SQSTM1 (sequestosome 1)
- ITPRID2 (ITPR interacting domain containing 2)
- LAMC1 (laminin subunit gamma 1)
- TPM3 (tropomyosin 3)
- EZR (ezrin)
- ZC3HAV1 (zinc finger CCCH-type containing, antiviral 1)
- CALB1 (calbindin 1)
- NRIP1 (nuclear receptor interacting protein 1)
- SEPTIN9 (septin 9)
- SPTBN1 (spectrin beta, non-erythrocytic 1)
- KCNMA1 (potassium calcium-activated channel subfamily M alpha 1)
- HNRNPU (heterogeneous nuclear ribonucleoprotein U)
- HSPH1 (heat shock protein family H (Hsp110) member 1)
- RAI14 (retinoic acid induced 14)
- PRRC2C (proline rich coiled-coil 2C)
- SET (SET nuclear proto-oncogene)
- PABPC1 (poly(A) binding protein cytoplasmic 1)
- BCAR3 (BCAR3 adaptor protein, NSP family member)
- CLIC4 (CLIC family member 4)
- EHBP1L1 (EH domain binding protein 1 like 1)
- NUMA1 (nuclear mitotic apparatus protein 1)
- IFIT3 (interferon induced protein with tetratricopeptide repeats 3)
- CYSTM1 (cysteine rich transmembrane module containing 1)
- ABL2 (ABL proto-oncogene 2, non-receptor tyrosine kinase)
- CAP1 (cyclase associated actin cytoskeleton regulatory protein 1)
- HIVEP1 (HIVEP zinc finger 1)
- SLC35F3 (solute carrier family 35 member F3)
- ZSWIM6 (zinc finger SWIM-type containing 6)
- TSPAN3 (tetraspanin 3)
- CSNK1A1 (casein kinase 1 alpha 1)
- HSPD1 (heat shock protein family D (Hsp60) member 1)
- CD55 (CD55 molecule (Cromer blood group))
- SIK3 (SIK family kinase 3)
- RCOR1 (REST corepressor 1)
- BNIP3L (BCL2 interacting protein 3 like)
- KLF5 (KLF transcription factor 5)
- EGFR (epidermal growth factor receptor)
- GRB10 (growth factor receptor bound protein 10)
- SVIL (supervillin)
- DNAJA1 (DnaJ heat shock protein family (Hsp40) member A1)
- FAM107B (family with sequence similarity 107 member B)
- CTBP2 (C-terminal binding protein 2)
- MCL1 (MCL1 apoptosis regulator, BCL2 family member)
- DSCAM (DS cell adhesion molecule)
- DYRK1A (dual specificity tyrosine phosphorylation regulated kinase 1A)
- SYNE2 (spectrin repeat containing nuclear envelope protein 2)
- CPNE1 (copine 1)
- SAMD9 (sterile alpha motif domain containing 9)
- MICAL2 (microtubule associated monooxygenase, calponin and LIM domain containing 2)
- HUWE1 (HECT, UBA and WWE domain containing E3 ubiquitin protein ligase 1)
- AGO2 (argonaute RISC catalytic component 2)
- HERC4 (HECT and RLD domain containing E3 ubiquitin protein ligase 4)
- GNB1 (G protein subunit beta 1)

Decreased expression (100):
NDRG1, GAPDH, FLNB, TIMP3, IL1RAPL1, GPRC5A, POTEF, IGF2, PODXL, PTMA, OSMR, LAMA5, S100A10, DLG1, MEF2A, ZMYND8, SLC25A37, GNAS, HSPG2, NAMPT, ITCH, CEMIP, HLA-B, FSCN1, TMEM165,
ATP5F1B, RPS21, PPDPF, NRG1, PLEKHA1, S100A2, C4BPB, RPS24, RIN2, LDHA, NEK7, DDX17, CD99, HSPA5, RPL27A, RPS25, SULF1, PLAT, SPINK5, KIAA1217, SH3BGRL3, LMAN1, HSD17B2, FTH1, IGFBP4,
NPEPPS, FOXO1, HM13, RICTOR, POLR2A, TMSB10, TPT1, CDH11, ERC2, H1-0, RPL35A, CYB5R3, SEC31A, RPLP2, SLCO4A1, RPS13, BCL2L1, ANKIB1, NT5C2, RNF145, RPL36A, ETS1, DDX60L, ITGA2, HIBADH,
RBM39, ARFGEF2, CAVIN1, BSG, WASF2, MAML2, ABI3BP, ITGBL1, KMT2E, MARCHF6, CBFA2T2, EFHD2, MUC5AC, ANLN, PTPN13, PHLDB2, GOLGA4, HELZ2, MINDY2, STC1, TAX1BP1, FOXP1, SLMAP, NFAT5, SPATS2
